# CPC008 MCF7 6H-ncgc00182382-01-10.0

Organism: Homo sapiens
Source: Enrichr library LINCS L1000 Chem Pert
Set type: genes differentially expressed after treatment with a drug or compound
Resource: https://clue.io/

Up-regulated or higher (67):
AAK1, AASS, AKAP9, ALDOB, AMZ2, ANKRD12, ARF6, ATAD2, BBS4, BCR, BNC2, C6orf62, CASKIN2, CCKAR, CCL5, CD81, CDHR1, CLN3, COX7B, CRBN, DICER1, DNAH3, DNTTIP2, DTL, EHMT1,
EIF4B, EP300, ERGIC3, ERLIN1, GLP2R, HEBP1, HLF, HLTF, HSP90B1, HSPH1, IGHM, ITGB2, LOXL1, LYRM1, MBNL2, MELK, NREP, PLP1, PLSCR2, PLXDC1, PLXNA1, PODXL, POLR3F, PTK2B, RIMS2,
RNASEH2A, RPL18, RPL31, SH3BP5, SIKE1, SLC1A4, SLC22A1, SLC25A46, SLC29A1, SLC30A10, SLC38A6, SRPK3, SSTR3, USP14, ZNF586, ZWINT, ZXDB

Down-regulated or lower (48):
MPP3 IFNW1 COX7C AKTIP OTUB1 CALY SEC63 OCEL1 AHCYL2 DTX2 IGFBP1 ZNHIT2 IL1R1 IL6ST ABCF2 MYBL2 ADCK2 PIP4K2A DOCK9 COMMD8 IL1R2 MVB12B BCL6 BLVRA ZNF79
CALU HNRNPDL ADAMTS7 IL17RC GM2A ARSD ZNHIT6 MTCL1 GINS2 ADSL NRTN B3GNT1 CENPS MIF KIF22 TBX10 CDKN1C CCR1 NRSN2 DEFB1 BECN1 CNOT4 ZNF783
